Set: LM-1685-612
Species: Homo sapiens
Database: Harmonizome dataset CMAP Signatures of Differentially Expressed Genes for Small Molecules
Set type: small molecule perturbation
Association: gene-small molecule associations by differential expression of gene following small molecule perturbation
Measurement: gene expression by microarray

Increased expression (100):
- AIRIM (AFG2 interacting ribosome maturation factor)
- ALPK1 (alpha kinase 1)
- ANO10 (anoctamin 10)
- AREG (amphiregulin)
- ARHGEF2 (Rho/Rac guanine nucleotide exchange factor 2)
- ARVCF (ARVCF delta catenin family member)
- ASNS (asparagine synthetase (glutamine-hydrolyzing))
- ATF3 (activating transcription factor 3)
- B3GAT3 (beta-1,3-glucuronyltransferase 3)
- BCAT2 (branched chain amino acid transaminase 2)
- BRAP (BRCA1 associated protein)
- C4BPA (complement component 4 binding protein alpha)
- CACNG2 (calcium voltage-gated channel auxiliary subunit gamma 2)
- CCNG2 (cyclin G2)
- CD55 (CD55 molecule (Cromer blood group))
- CDC42EP1 (CDC42 effector protein 1)
- CEBPB (CCAAT enhancer binding protein beta)
- CHAC1 (ChaC glutathione specific gamma-glutamylcyclotransferase 1)
- CHN1 (chimerin 1)
- CHRNA2 (cholinergic receptor nicotinic alpha 2 subunit)
- CNNM4 (cyclin and CBS domain divalent metal cation transport mediator 4)
- COBLL1 (cordon-bleu WH2 repeat protein like 1)
- CREM (cAMP responsive element modulator)
- CRYAB (crystallin alpha B)
- CSGALNACT2 (chondroitin sulfate N-acetylgalactosaminyltransferase 2)
- CYFIP2 (cytoplasmic FMR1 interacting protein 2)
- CYP2B7P (cytochrome P450 family 2 subfamily B member 7, pseudogene)
- DDIT3 (DNA damage inducible transcript 3)
- DDIT4 (DNA damage inducible transcript 4)
- DUSP10 (dual specificity phosphatase 10)
- DUSP4 (dual specificity phosphatase 4)
- EFNB3 (ephrin B3)
- ENPP1 (ectonucleotide pyrophosphatase/phosphodiesterase 1)
- EPS8L1 (EPS8 signaling adaptor L1)
- FGL1 (fibrinogen like 1)
- GRIP2 (glutamate receptor interacting protein 2)
- GTPBP2 (GTP binding protein 2)
- GUCA2A (guanylate cyclase activator 2A)
- HERPUD1 (homocysteine inducible ER protein with ubiquitin like domain 1)
- HHIPL2 (HHIP like 2)
- HNF4A (hepatocyte nuclear factor 4 alpha)
- HPS1 (HPS1 biogenesis of lysosomal organelles complex 3 subunit 1)
- IFRD1 (interferon related developmental regulator 1)
- IL19 (interleukin 19)
- KIF25 (kinesin family member 25)
- LHB (luteinizing hormone subunit beta)
- LMO4 (LIM domain only 4)
- MAP1B (microtubule associated protein 1B)
- MAP4 (microtubule associated protein 4)
- MBNL2 (muscleblind like splicing regulator 2)
- MT1F (metallothionein 1F)
- MT1G (metallothionein 1G)
- MT1H (metallothionein 1H)
- MT1HL1 (metallothionein 1H like 1)
- MT1X (metallothionein 1X)
- MT2A (metallothionein 2A)
- MTERF4 (mitochondrial transcription termination factor 4)
- MUL1 (mitochondrial E3 ubiquitin protein ligase 1)
- MVK (mevalonate kinase)
- MYOC (myocilin)
- NEBL (nebulette)
- NF1 (neurofibromin 1)
- NFIL3 (nuclear factor, interleukin 3 regulated)
- NFKBIB (NFKB inhibitor beta)
- NUPR1 (nuclear protein 1, transcriptional regulator)
- OR5I1 (olfactory receptor family 5 subfamily I member 1)
- PAIP2B (poly(A) binding protein interacting protein 2B)
- PCGF1 (polycomb group ring finger 1)
- PDCD4 (programmed cell death 4)
- PITPNM1 (phosphatidylinositol transfer protein membrane associated 1)
- PLAUR (plasminogen activator, urokinase receptor)
- PMAIP1 (phorbol-12-myristate-13-acetate-induced protein 1)
- PTBP3 (polypyrimidine tract binding protein 3)
- PTGDS (prostaglandin D2 synthase)
- RECK (reversion inducing cysteine rich protein with kazal motifs)
- RNF43 (ring finger protein 43)
- RPL10 (ribosomal protein L10)
- RTL10 (retrotransposon Gag like 10)
- SGSM2 (small G protein signaling modulator 2)
- SIL1 (SIL1 nucleotide exchange factor)
- SIRPA (signal regulatory protein alpha)
- SLC30A1 (solute carrier family 30 member 1)
- SLC7A11 (solute carrier family 7 member 11)
- SOD2 (superoxide dismutase 2)
- TAOK2 (TAO kinase 2)
- TEDC2 (tubulin epsilon and delta complex 2)
- TFAP4 (transcription factor AP-4)
- TLE1 (TLE family member 1, transcriptional corepressor)
- TNFRSF8 (TNF receptor superfamily member 8)
- TRIB3 (tribbles pseudokinase 3)
- TRIM33 (tripartite motif containing 33)
- TUT4 (terminal uridylyl transferase 4)
- VEGFA (vascular endothelial growth factor A)
- VPS37A (VPS37A subunit of ESCRT-I)
- VRK3 (VRK serine/threonine kinase 3)
- WDR18 (WD repeat domain 18)
- WHR1 (winged helix repair factor 1)
- ZNF287 (zinc finger protein 287)
- ZNF451 (zinc finger protein 451)
- ZNF576 (zinc finger protein 576)

Decreased expression (98):
- ADORA3 (adenosine A3 receptor)
- ALDH1A3 (aldehyde dehydrogenase 1 family member A3)
- AMN (amnion associated transmembrane protein)
- ANAPC10 (anaphase promoting complex subunit 10)
- ARHGEF28 (Rho guanine nucleotide exchange factor 28)
- ARMC7 (armadillo repeat containing 7)
- ARR3 (arrestin 3)
- ASTE1 (asteroid structure-specific endonuclease 1)
- ATG14 (autophagy related 14)
- BATF3 (basic leucine zipper ATF-like transcription factor 3)
- C12orf43 (chromosome 12 open reading frame 43)
- CA11 (carbonic anhydrase 11 (inactive))
- CALCOCO1 (calcium binding and coiled-coil domain 1)
- CAMKV (CaM kinase like vesicle associated)
- CBR3 (carbonyl reductase 3)
- CCZ1 (CCZ1 vacuolar protein trafficking and biogenesis associated)
- CHMP6 (charged multivesicular body protein 6)
- CHRNB2 (cholinergic receptor nicotinic beta 2 subunit)
- CLSTN2 (calsyntenin 2)
- CNPY3 (canopy FGF signaling regulator 3)
- COG7 (component of oligomeric golgi complex 7)
- COPZ2 (coat protein complex I subunit zeta 2)
- DENND1B (DENN domain containing 1B)
- DHRS3 (dehydrogenase/reductase 3)
- DKFZP586I1420 (uncharacterized protein DKFZp586I1420)
- DMTN (dematin actin binding protein)
- EIF2AK2 (eukaryotic translation initiation factor 2 alpha kinase 2)
- EPX (eosinophil peroxidase)
- ERCC6L (ERCC excision repair 6 like DNA helicase)
- ESRP2 (epithelial splicing regulatory protein 2)
- EXOC3 (exocyst complex component 3)
- GALNT11 (polypeptide N-acetylgalactosaminyltransferase 11)
- GMIP (GEM interacting protein)
- GNA13 (G protein subunit alpha 13)
- GOLM1 (golgi membrane protein 1)
- GRIA4 (glutamate ionotropic receptor AMPA type subunit 4)
- HELLS (helicase, lymphoid specific)
- HOXC13 (homeobox C13)
- ITPKB (inositol-trisphosphate 3-kinase B)
- KCNN4 (potassium calcium-activated channel subfamily N member 4)
- KLF15 (KLF transcription factor 15)
- KLHL3 (kelch like family member 3)
- KLHL36 (kelch like family member 36)
- KLK8 (kallikrein related peptidase 8)
- LHX6 (LIM homeobox 6)
- LSM14B (LSM family member 14B)
- MAP6D1 (MAP6 domain containing 1)
- MICALL2 (MICAL like 2)
- MSX1 (msh homeobox 1)
- NAA80 (N-alpha-acetyltransferase 80, NatH catalytic subunit)
- NAGPA (N-acetylglucosamine-1-phosphodiester alpha-N-acetylglucosaminidase)
- NBEA (neurobeachin)
- NEDD8 (NEDD8 ubiquitin like modifier)
- NIPSNAP3B (nipsnap homolog 3B)
- NRGN (neurogranin)
- OCEL1 (occludin/ELL domain containing 1)
- P2RY2 (purinergic receptor P2Y2)
- PDZD7 (PDZ domain containing 7)
- PGP (phosphoglycolate phosphatase)
- PHC1 (polyhomeotic homolog 1)
- PHLDA2 (pleckstrin homology like domain family A member 2)
- PI4KA (phosphatidylinositol 4-kinase alpha)
- PIK3C2B (phosphatidylinositol-4-phosphate 3-kinase catalytic subunit type 2 beta)
- PIN1 (peptidylprolyl cis/trans isomerase, NIMA-interacting 1)
- PLEKHM2 (pleckstrin homology and RUN domain containing M2)
- POP1 (POP1 ribonuclease P/MRP subunit)
- PPP1R14D (protein phosphatase 1 regulatory inhibitor subunit 14D)
- PRKCD (protein kinase C delta)
- PRPF3 (pre-mRNA processing factor 3)
- PTPN3 (protein tyrosine phosphatase non-receptor type 3)
- RAMP3 (receptor activity modifying protein 3)
- RBM14 (RNA binding motif protein 14)
- RBM41 (RNA binding motif protein 41)
- RING1 (ring finger protein 1)
- RPIA (ribose 5-phosphate isomerase A)
- RPUSD2 (RNA pseudouridine synthase domain containing 2)
- SCUBE2 (signal peptide, CUB domain and EGF like domain containing 2)
- SLC9A8 (solute carrier family 9 member A8)
- SNX6 (sorting nexin 6)
- SPON2 (spondin 2)
- STX1A (syntaxin 1A)
- SUSD4 (sushi domain containing 4)
- TANC2 (tetratricopeptide repeat, ankyrin repeat and coiled-coil containing 2)
- TBL3 (transducin beta like 3)
- TCN1 (transcobalamin 1)
- TCTN1 (tectonic family member 1)
- TGM3 (transglutaminase 3)
- TGM5 (transglutaminase 5)
- TMCC2 (transmembrane and coiled-coil domain family 2)
- TMEM115 (transmembrane protein 115)
- TNS3 (tensin 3)
- TUT7 (terminal uridylyl transferase 7)
- VIM (vimentin)
- WDR13 (WD repeat domain 13)
- ZBED1 (zinc finger BED-type containing 1)
- ZBTB22 (zinc finger and BTB domain containing 22)
- ZNF394 (zinc finger protein 394)
- ZNF428 (zinc finger protein 428)
